# BRD-K08806317_Timolol maleate salt_HA1E_6.0_h_10.0_um

Organism: Homo sapiens
Source: Harmonizome dataset LINCS L1000 CMAP Signatures of Differentially Expressed Genes for Small Molecules
Set type: small molecule perturbation
Association: gene-small molecule associations by differential expression of gene following small molecule perturbation
Measurement: gene expression by L1000 assay

Increased expression (126):
1060P11.3, ACKR3, ADA2, ADIRF, ARNT2, ASPN, BLNK, BMP4, C1orf54, CADM1, CASP1, CCL20, CCND2, CD40, CD52, CD86, CD93, CDH1, CDS1, CFD, CHN1, COL1A2, COL4A5, CORO1A, CPA3,
CPB1, CPE, CTNND1, CTSH, CXCL14, CXCR4, CYP4B1, DENND1B, DPT, EDN3, EGFL6, EMX2, ENPEP, ENTPD1, EPCAM, FGFR2, FGFR3, FGL2, FILIP1L, FKBP4, FST, FZD1, FZD5, GPNMB, GPR37,
GRB7, H2BC8, HEPH, HLA-DPA1, HLA-DQA1, HLA-DQB1, HLA-DRA, HSPA2, ID1, IGF1, IGL, IPO13, JAG1, JCHAIN, KIZ, KLF11, KLF4, LGALS2, LGALS3, LPAR6, MANSC1, MDK, MECOM, MS4A1, MSMB,
NCAPD2, NFE2L3, NR4A2, OGN, OSBPL10, PBX1, PCK2, PDE4A, PEG10, PLIN2, PPOX, PPP1R3C, PRAME, PTGS1, PTK2B, RAB21, RARRES2, RGS5, RIN2, RNASE1, RNASE6, RTN1, S100A8, S100P, SAMSN1,
SCG5, SCGB2A1, SCNN1A, SDC1, SDC2, SERPINA1, SHB, SLC27A3, SLC6A8, SORL1, SPRY1, TACSTD2, TDRD12, THBD, TMEM158, TMEM176B, TNFSF10, TRD, TRDV3, TRIB3, TRIM2, TXNIP, VAMP1, VAMP8, VEGFA,
WT1

Decreased expression (73):
SORBS3, STOM, LRRFIP1, FAM30A, IL6ST, SRRM2, DDX3Y, TNC, GAS1, SRSF7, GLDC, BST2, ALCAM, EBP, NPY, LOC399491, TSPAN3, PHACTR1, CDH2, JMJD6, LPIN1, FKBP11, CXCL8, OXTR, IFITM2,
DCBLD2, PTDSS1, FOLR1, CD59, HOXC6, RCAN1, CDC25A, GNPTAB, TAF1D, ALDOA, LAMA3, NKTR, NRIP1, CRISP3, KLF2, TRAM1, DUSP10, KRT7, TGFBR2, MTERF3, ARHGEF6, GPATCH8, PROM1, HNRNPL, REEP5,
SACS, KPNB1, PIK3R1, POPDC3, FN1, CHPT1, SRSF6, MARCKS, AKAP12, PUF60, KDELR3, KRT10, ALDH1A3, FPGS, TM4SF1, LTBP3, PDLIM5, SEPTIN9, ME2, CTTN, GOLGA8A, COASY, ARL6IP5
